LJP008 MCF7 24H-(+)-JQ1-1.11
Homo sapiens, Enrichr library LINCS L1000 Chem Pert

Set type: genes differentially expressed after treatment with a drug or compound
Resource: https://clue.io/

Up-regulated or higher (66):
- SOX9 (SRY-box transcription factor 9)
- ACTR2 (actin related protein 2)
- SERPINE2 (serpin family E member 2)
- PTCH1 (patched 1)
- CYP1B1 (cytochrome P450 family 1 subfamily B member 1)
- APBB2 (amyloid beta precursor protein binding family B member 2)
- FN1 (fibronectin 1)
- SLC5A6 (solute carrier family 5 member 6)
- H2AC6 (H2A clustered histone 6)
- TAX1BP1 (Tax1 binding protein 1)
- HOPX (HOP homeobox)
- H1-2 (H1.2 linker histone, cluster member)
- DUOX2 (dual oxidase 2)
- PPP1R3C (protein phosphatase 1 regulatory subunit 3C)
- STK39 (serine/threonine kinase 39)
- SEC63 (SEC63 protein translocation regulator)
- MAGEB2 (MAGE family member B2)
- TUFT1 (tuftelin 1)
- HILPDA (hypoxia inducible lipid droplet associated)
- ALDOC (aldolase, fructose-bisphosphate C)
- HES1 (hes family bHLH transcription factor 1)
- AAMDC (adipogenesis associated Mth938 domain containing)
- OLFM4 (olfactomedin 4)
- FGFR3 (fibroblast growth factor receptor 3)
- CFTR (CF transmembrane conductance regulator)
- SMAD3 (SMAD family member 3)
- STXBP1 (syntaxin binding protein 1)
- PALLD (palladin, cytoskeletal associated protein)
- ABCC5 (ATP binding cassette subfamily C member 5)
- JCHAIN (joining chain of multimeric IgA and IgM)
- H4C8 (H4 clustered histone 8)
- SELENOP (selenoprotein P)
- PIP5K1B (phosphatidylinositol-4-phosphate 5-kinase type 1 beta)
- PLAGL1 (PLAG1 like zinc finger 1)
- PHACTR2 (phosphatase and actin regulator 2)
- ACTA2 (actin alpha 2, smooth muscle)
- STOM (stomatin)
- MAF (MAF bZIP transcription factor)
- S100P (S100 calcium binding protein P)
- PIK3R3 (phosphoinositide-3-kinase regulatory subunit 3)
- SLC16A3 (solute carrier family 16 member 3)
- CD55 (CD55 molecule (Cromer blood group))
- MKRN1 (makorin ring finger protein 1)
- BPTF (bromodomain PHD finger transcription factor)
- PIEZO1 (piezo type mechanosensitive ion channel component 1 (Er blood group))
- CCND2 (cyclin D2)
- STAT1 (signal transducer and activator of transcription 1)
- CIRBP (cold inducible RNA binding protein)
- CADM1 (cell adhesion molecule 1)
- CLIC3 (CLIC family member 3)
- DDIT4 (DNA damage inducible transcript 4)
- QSOX1 (quiescin sulfhydryl oxidase 1)
- CRELD2 (CRELD disulfide isomerase 2)
- ACKR3 (atypical chemokine receptor 3)
- CITED2 (Cbp/p300 interacting transactivator with ED-rich tail 2)
- LAMP5 (lysosome associated membrane protein 5)
- GATA3 (GATA binding protein 3)
- VCL (vinculin)
- GLRX (glutaredoxin)
- CEBPA (CCAAT enhancer binding protein alpha)
- SERPINI1 (serpin family I member 1)
- WARS1 (tryptophanyl-tRNA synthetase 1)
- EPS8 (EGFR pathway substrate 8, signaling adaptor)
- RASA1 (RAS p21 protein activator 1)
- ADO (2-aminoethanethiol dioxygenase)
- PRKAR1A (protein kinase cAMP-dependent type I regulatory subunit alpha)

Down-regulated or lower (64):
- ABLIM1 (actin binding LIM protein 1)
- AZGP1 (alpha-2-glycoprotein 1, zinc-binding)
- BPHL (biphenyl hydrolase like)
- CD58 (CD58 molecule)
- CDKN2C (cyclin dependent kinase inhibitor 2C)
- CFB (complement factor B)
- CHL1 (cell adhesion molecule L1 like)
- CLDN8 (claudin 8)
- CPE (carboxypeptidase E)
- CXCL14 (C-X-C motif chemokine ligand 14)
- DAXX (death domain associated protein)
- ECT2 (epithelial cell transforming 2)
- ELOVL2 (ELOVL fatty acid elongase 2)
- ENOPH1 (enolase-phosphatase 1)
- ESR1 (estrogen receptor 1)
- FCGBP (Fc gamma binding protein)
- FHL2 (four and a half LIM domains 2)
- GRIA2 (glutamate ionotropic receptor AMPA type subunit 2)
- GYPC (glycophorin C (Gerbich blood group))
- HLA-DQA1 (major histocompatibility complex, class II, DQ alpha 1)
- HPGD (15-hydroxyprostaglandin dehydrogenase)
- HSPA2 (heat shock protein family A (Hsp70) member 2)
- ICAM3 (intercellular adhesion molecule 3)
- IER3 (immediate early response 3)
- JADE2 (jade family PHD finger 2)
- KIF14 (kinesin family member 14)
- KRT81 (keratin 81)
- LDLR (low density lipoprotein receptor)
- MAD2L1 (mitotic arrest deficient 2 like 1)
- MAFF (MAF bZIP transcription factor F)
- MATN2 (matrilin 2)
- MDK (midkine)
- MREG (melanoregulin)
- MRPS16 (mitochondrial ribosomal protein S16)
- MSLN (mesothelin)
- MUC16 (mucin 16, cell surface associated)
- NES (nestin)
- NME4 (NME/NM23 nucleoside diphosphate kinase 4)
- NUP62 (nucleoporin 62)
- PBK (PDZ binding kinase)
- PCOLCE (procollagen C-endopeptidase enhancer)
- PDLIM1 (PDZ and LIM domain 1)
- PLAT (plasminogen activator, tissue type)
- PLK1 (polo like kinase 1)
- POLE2 (DNA polymerase epsilon 2, accessory subunit)
- PRSS23 (serine protease 23)
- PYCR1 (pyrroline-5-carboxylate reductase 1)
- RAP1GAP (RAP1 GTPase activating protein)
- RFC3 (replication factor C subunit 3)
- SCGB1D2 (secretoglobin family 1D member 2)
- SERPINA1 (serpin family A member 1)
- SLC27A2 (solute carrier family 27 member 2)
- SNX10 (sorting nexin 10)
- SORBS2 (sorbin and SH3 domain containing 2)
- SORBS3 (sorbin and SH3 domain containing 3)
- SPDEF (SAM pointed domain containing ETS transcription factor)
- TDO2 (tryptophan 2,3-dioxygenase)
- TM4SF1 (transmembrane 4 L six family member 1)
- TUBB2A (tubulin beta 2A class IIa)
- TUSC3 (tumor suppressor candidate 3)
- UBE2C (ubiquitin conjugating enzyme E2 C)
- VCAN (versican)
- VSIG4 (V-set and immunoglobulin domain containing 4)
- XBP1 (X-box binding protein 1)
